Organism: Homo sapiens
Source: Enrichr library LINCS L1000 Chem Pert
Set type: genes differentially expressed after treatment with a drug or compound
Resource: https://clue.io/

Up-regulated or higher (41):
CTNNA1 BBIP1 PRPF4 ARHGAP28 TCF20 CA12 CBFA2T2 SPDL1 HNRNPH2 CTTN DKK3 ITCH DSG2 CRAT UBR7 CTAG2 COCH DLGAP4 GNAT1 CACYBP CXCL11 APOE CLN8 PLPBP FRZB
NR0B2 ABL1 ANAPC5 HUS1 KCNN1 CAPRIN1 AKAP9 NOTCH1 HLA-F-AS1 NAXD CRISP1 L1CAM PTPN12 EHD2 BAG3 TM4SF1

Down-regulated or lower (24):
- ABHD5 (abhydrolase domain containing 5, lysophosphatidic acid acyltransferase)
- BMP1 (bone morphogenetic protein 1)
- BNC2 (basonuclin zinc finger protein 2)
- CBL (Cbl proto-oncogene)
- CDSN (corneodesmosin)
- CRHR2 (corticotropin releasing hormone receptor 2)
- CTRB2 (chymotrypsinogen B2)
- ERAP1 (endoplasmic reticulum aminopeptidase 1)
- ERBB3 (erb-b2 receptor tyrosine kinase 3)
- FAM120A (family with sequence similarity 120 member A)
- GNRHR (gonadotropin releasing hormone receptor)
- GOLPH3L (golgi phosphoprotein 3 like)
- GUF1 (GTP binding elongation factor GUF1)
- HEG1 (heart development protein with EGF like domains 1)
- HRH3 (histamine receptor H3)
- NOP14-AS1 (NOP14 antisense RNA 1)
- RETREG2 (reticulophagy regulator family member 2)
- SKP1 (S-phase kinase associated protein 1)
- SOX11 (SRY-box transcription factor 11)
- TIMCC (TIM double twin CX3C motif chaperone)
- XBP1 (X-box binding protein 1)
- ZNF862 (zinc finger protein 862)
- ZNF91 (zinc finger protein 91)
- ZSCAN5A (zinc finger and SCAN domain containing 5A)

Gene set: CPC006 SW948 6H-imodium-10.0
